Screen: Cell-essential genes in OSC-19
Species: Homo sapiens
Database: BioGRID ORCS
Description: Genes with a Scaled Bayesian Factor (BF) greater than 0 were identified as fitness genes (hits) for this cell line in this CRISPR screen. The modified BAGEL analysis computed gene-level BFs by the sgRNAs by averaging them instead of summing them. A 5% FDR threshold was used.
Cells: OSC-19 (Tongue Cancer Cell Line)
Setup: Timecourse, 14 Days
Phenotype: cell proliferation
Library: Human CRISPR Library v.1.1 (CRISPRn, knockout, Cas9)
Format: Pool, negative selection
Genes scored: 17995
Analysis: BAGEL
Hit criterion: Score.1 (Bayes Factor) > 0.0
Study: Behan FM (2019), PMID 30971826

Hits (1181):
EIF1AX, POLR3B, RAD51, ESPL1, ANAPC10, SPC24, RPS12, GTF2E2, PPP2CA, NAPG, XAB2, UBL5, TICRR, THOC2, SRP54, SNRPG, SNRPF, SNRPE, SNRPA1, SMU1, SF3B5, SF3B3, SF3B6, SF3A3, RPS7,
RPS28, RPS19, RPS14, RPL6, RPL37A, RPL34, RPL18A, RPL17, RPA1, RGPD6, RAN, RACGAP1, PUF60, PSMB3, PSMA6, PSMA3, PRPF38A, PRPF31, POLR2B, POLR2A, PLK1, PKMYT1, PFDN6, PFDN2, NSF,
NPIPA5, SNU13, NARS1, LSM5, LSM3, KIF23, KIF11, GTF2B, FAM86B1, DAD1, CDK1, CDC27, CDC16, CCT6A, BCL2L2-PABPN1, AURKB, ACTR10, SEC61A1, ERH, PPIL2, SBDS, UBE2I, RPL15, PSMC4, SARS1,
DARS1, MAD2L1, CCT3, WDR33, HNRNPK, RPL13, RPS11, RPS8, PSMB4, HNRNPL, ARIH1, CDC7, SNRPD3, LSM2, RPL21, DHDDS, POLR1F, TOP2A, RPS21, RPL5, BIRC5, RPS23, BANF1, ABCE1, RBM39,
PSMC5, SRP19, U2AF2, ALYREF, TRIM37, SNRPD1, RPS15A, CKAP5, NSL1, SPC25, PSMA1, GINS1, H2BC7, PSMC2, UBA52, RPL11, CCT8, VCP, RPL3, PHB1, POLR2C, TRAPPC3, DHX37, RPL8, GINS2,
ANKLE2, HSPA9, PAFAH1B1, USPL1, PRELID3B, PHF5A, RBM14, GSPT1, SPDL1, CENPW, CSE1L, DYNC1I2, RPL27A, POLR2K, PRPF19, POLD1, PSMA2, EFTUD2, PSMB5, ECD, EIF4A3, POLR2F, RPS20, TXNL4A, RBX1,
INTS11, MCM7, H2BC3, CTDP1, DUT, SYMPK, RPS15, SRSF1, RPL10A, MIS12, H2BC15, RPS16, LSM7, NUDT21, RPA3, FBXO5, NCBP2, CPSF3, SRSF3, COPB2, CLP1, PSMB6, KPNB1, KIN, ISCU,
PRPF4, MED4, EIF2S3, EIF3B, RANGAP1, RBMX, RPL24, NUTF2, POLR3A, KAT8, TRAPPC8, NOP58, RPL31, RPL12, PSMD11, VPS28, MTBP, SF1, NAA38, UPF2, AARS1, CDC45, ALG11, YJU2, PRC1,
PMF1-BGLAP, CENPN, SACM1L, RPL36, H3C13, EEF2, POLR2G, TSR2, PPP3CB, CDK9, PSMB7, TOPBP1, MED11, PSMC6, CHMP6, LSM4, GTPBP4, NPLOC4, H2AC14, RPL30, PCNA, RPS5, CHEK1, PMF1, HAUS3,
CCNK, PHB2, PSMD12, TCP1, RRM2, ANAPC1, TUT1, SNRNP35, RPA2, RTF2, PSMA7, CRNKL1, SNRNP200, RRM1, BUD31, PNPT1, RPL23, SLU7, EIF2B3, H2BC9, WEE1, COPZ1, IGBP1, NUP133, RPS18,
CHMP2A, MCM2, NUP88, NCBP1, FAU, COPA, EIF4E, URI1, MAK16, POLR2D, HSPE1, MED6, RUVBL1, RPS9, PSMB1, SNRPD2, LARS1, NUDT4, CDC123, CENPM, NAPA, PPP2R1A, POLR2E, NEDD1, SUPT5H,
EIF3A, GPN1, SUPT16H, MED31, EIF2B4, NUP85, POLR3K, SMC4, PPP1R12A, PRMT5, CWC22, IMP3, LTO1, SAP30BP, COPE, PMPCB, CIAO3, KCMF1, CDC23, RPAP1, KARS1, NUF2, POLE2, SSU72, SKP1,
POLR2H, MED20, GRB2, RPS24, TUBB, COPB1, RPL19, INTS8, CLTC, ANAPC5, YARS1, CDK11A, SEC61G, RPL7, TUBA1B, ORC6, DONSON, SMG6, RPL22, DDOST, RIOK1, NCAPD2, PRPF38B, PFDN4, POLR3F,
SRSF7, HEATR1, SAP18, PPP2R2A, VPS25, PRPF8, PSMD1, HARS1, MZT1, DHX8, SKA1, PSMD14, RBM22, PPP1CB, QARS1, NUP93, PSMB2, SART3, RNF113A, RSL1D1, RPL14, CFAP298, ETF1, SF3A1, U2AF1,
PAM16, WDR43, TSG101, SNAPC1, NIFK, DDX56, RPL18, TARS1, UBTF, GTF2E1, HAUS6, PSMA5, TONSL, MCM6, RUVBL2, UBE2C, DHX16, GINS4, HAUS7, MED14, ABCB7, RPS27A, CDC20, GARS1, INTS9,
PPAN, SRSF2, DHX15, RPS3, POLR2L, RPP25L, SDE2, ECT2, ISY1, NOP56, RPL4, SS18L2, CENPC, UXT, PDRG1, PSMA4, PSMD6, H2BC4, HAUS1, RPL26, EEF1A1, PSMD4, RPF2, RPP14, ARF4,
COX19, PRPF3, PPP6R3, TIPIN, ZNHIT2, ERCC3, CCT7, POMP, DCTN5, SF3A2, FCGR1BP, MEPCE, RPS13, DDX20, KNL1, DBF4, RNPS1, UPF1, INTS4, NUP214, IK, VARS1, SNRNP70, MED28, TRAPPC2,
COPS5, SNRPB2, CLNS1A, CCT2, RPL36A, THOC7, CNOT9, HAUS5, UBA1, HNRNPC, DCTN4, CDC73, NUP160, TUBA1C, UBA2, ETFRF1, DHFR, ELOC, RPS6, RBMX2, ANAPC4, SNRNP25, SNAPC3, CNOT3, EIF2B5,
AKIRIN2, SPOUT1, DCTN3, BCL2L1, SUPT6H, CNOT1, PPIAL4G, LONP1, CAPZB, PTPN11, RPP38, IQCB1, PSMC3, ARCN1, GBF1, IPO13, SF3B4, RBBP4, KRTAP5-6, DSN1, CPSF6, MED30, ERVW-1, PSMD3, ING3,
SBNO1, DDX18, NDUFC2-KCTD14, BUD23, PPP1R7, USP39, GGTLC2, AKR1B15, AQR, POTEI, NRF1, CDC6, MED27, NAT10, CENPE, CDC5L, ZNG1C, SRP68, RHEB, NAA50, MED17, COPS2, HINFP, TPX2, ZNF407,
RBM18, PRELID1, RRN3, EIF2B2, MARS1, SF3B2, YJU2B, CCT4, POLA2, ALDOA, RBBP6, SNAPC4, COPS6, PREB, HMGCS1, CRCP, CENPA, BRF2, CCNA2, SGO1, NUS1, EPRS1, WDR77, USP5, KRTAP9-4,
MTPAP, DHX9, DBR1, DDB1, DDX47, ATP6V1B2, CDT1, PSMG3, XRCC6, POLD3, RPL38, SON, TUBG1, NDC80, RPLP1, LCE1E, RPL27, SPCS3, CCT5, CARS1, HAUS4, UFD1, RPAP3, RPL23A, ATP5MJ,
EXOSC6, U2SURP, RPSA, GTF2F2, HCFC1, ARL2, TUBGCP3, DDX6, ANAPC2, UBB, KANSL2, EIF1, H3C14, RNGTT, PCBP1, POP5, EIF2S1, PFDN5, CT83, PNN, SIN3A, IPO11, CTAGE9, DCTN2, CDC26,
RPL32, VMP1, MTREX, AAMP, RARS1, PSMD13, DDX10, RPS25, FAM133B, POC1A, SRP72, NUBP1, VDAC1, YBX1, SNW1, MAD2L2, NXF1, EIF3I, POP4, TRNT1, EEF1B2, PDCD7, HJURP, MPPE1, SMNDC1,
RBM8A, RPL35, CHAF1B, SAE1, CDC37, SNAPC2, NCAPG, SRBD1, SNRPB, RBM25, POLR3H, WDR46, DDX49, PWP2, GNL3, RPL35A, BUB3, SKA2, TTK, RFC4, YAP1, CHAF1A, FARSB, YAE1, TUBGCP4,
HDAC3, SFPQ, RCC1, DCTN6, PHAX, CSNK1A1, LUC7L3, EIF2B1, SMC6, RAD21, MCM3AP, SLC9B1, LSM6, SSX4, UBE2L3, DCPH1, BCLAF1, EFL1, DEFB129, DDX5, BOLA3, CACNG3, PFDN1, TBL1XR1, CACTIN,
DYNC1H1, KRTAP4-11, YKT6, CCNH, TOP1, RRP15, WDR70, TNPO3, RSL24D1, LLPH, TRMT112, FARSA, WDR82, RAD51C, MYC, DDX3X, DHX36, SDAD1, UTP11, KRTAP5-10, VIRMA, H2AC17, ACTR2, PMPCA, PPP1R11,
SRSF11, SNRNP27, SSX2, SSB, SNUPN, STX5, PPP1CA, PPP1R8, POLR2I, POLR1B, GTF3C1, CDC42, MED7, PRIM1, NOP14, TUBGCP5, ARPP19, DNM2, WDHD1, LCE1A, UTP20, H2BC11, TBCA, DYNLRB1, POLE,
SYF2, ALG5, FKBP1A, TUBB4B, PPP1R10, NOTCH2NLA, TOMM40, PLRG1, ZMAT2, MAGOH, DKC1, NPM1, HAUS8, KRR1, POTEM, GNL2, TVP23C, YWHAE, MAP2K4, BANP, RBBP8, POP7, RUMY4, SRP9, H2AC6,
DAZL, MAP1LC3B, UGT1A5, ATP6V0D1, SUGT1, SMG5, POLA1, POM121C, WDR3, EIF2S2, ISG20L2, DHFR2, SUPV3L1, THOC3, PSMC1, MAX, POLR1C, RPS4X, SCFD1, VPS37A, RPP30, EIF3G, TM2D2, DUXA, COPS8,
MDN1, H2BC6, PRPF40A, RMP64, PRAMEF6, HNRNPA2B1, NSMCE2, GRPEL1, NOP16, COX20, H2AC12, 729574, TBC1D3F, PTPN23, TRAPPC11, SEC13, ESF1, DDX52, RPP40, NIP7, EXOSC9, RPAIN, TBCD, LIN9, LTV1,
CHERP, ATR, RPN1, HSPA5, ANAPC11, CCAR1, CSTF3, IPO7, UBE2S, ZNF484, JUNB, DNAAF10, KATNB1, EFR3A, BYSL, NOL10, RHEBL1, CPSF2, UBE2H, CDCA8, NPY1R, TPR, ARHGAP24, AKTIP, WDR75,
DNAJC17, PRPF6, BRF1, NUP54, KRT83, ZNF844, NDE1, CSTA, USP37, WTAP, HSPA8, EIF5, GPN2, FBXW11, MOB4, MCM5, ALG2, OGT, RAMAC, ABT1, H2BC8, PRMT1, EAF1, TMEM258, TANGO6,
RRP12, PIGW, PSMD2, DTWD1, FTH1, SYCP1, SRRM1, CCNC, ALG1, SMG7, CD9, MTOR, RPLP0, LCE2A, RACK1, INTS2, DDX41, USP10, SKAP2, IFTAP, UTP14A, ICE2, TRIM49D1, PADI2, HMGN2,
MPHOSPH10, TIMELESS, EXOSC1, RPF1, FAM91A1, UBA6, FBL, MED22, RBM42, NCOR1, EXOSC3, RPP21, GPKOW, MYG1, WWTR1, CMC1, NSA2, H2AC19, ELOB, NEDD8, BORA, CDK7, IFNA5, USP7, UQCR11,
PGGT1B, RPAP2, SMC1A, GPN3, NUP50, AHCTF1, POLR3E, DHX38, RPL13A, EIF3CL, ELL, VBP1, NKAP, TMEM68, RBMXL1, PLA2G10, KRTAP5-1, WDR74, NDUFA5, DDX23, CENPL, CNOT7, GLRX, POLR1A, SKIC8,
CRKL, INTS3, PKN2, ORC1, ARID2, PCBD2, DSEL, EIF3C, LIN52, UBE2V1, CIMIP1, PTMS, POLD2, METTL15, CTNNBL1, THOC5, THOC1, CIT, ESS2, UFC1, BTBD3, DEXI, H2AX, TGS1, KIAA1143,
CNOT4, NCKAP5L, GEMIN5, PPP1R2, NFS1, ISY1-RAB43, RAP1B, KRTAP5-11, H2AC7, POP1, SCD, RPS29, SPCS2, WASF2, PALB2, RAC1, VNN2, MCMDC2, UBE2M, FAR2, CYP3A43, EAPP, RAD9B, RCL1, TTC27,
CFAP20, SUGP1, GOT2, COPS4, MATR3, FCF1, PNPLA8, FSAF1, KLB, HEPN1, TUBG2, RSPH9, RRS1, RNF34, COX7B, PPP4R3A, MIS18A, PIK3CB, MLST8, RSRC2, TFDP1, CIAO2A, RPRD1A, PSMD7, UCHL5,
DDX51, PAIP1, FAAP24, MAT2A, ALG1L1P, RAE1, CLASRP, RHOQ, ZNF830, BCCIP, XRCC5, MMS22L, MCM10, MED29, HGS, KRTAP5-3, MTAP, RGPD2, ALG13, CCNB1, CHMP3, NCAPH, DIMT1, PDAP1, OPRPN,
EXOSC7, WDR5, NVL, BUB1, WAC, RRP9, KIF4A, RAD17, CHORDC1, RFC1, OPA1, ARL4A, CENPI, PARP11, PLA2G7, DBX2, UGT2B15, ZNF69, SMC2, YIPF6, NAA10, SRPRA, NOPCHAP1, HNRNPH1, TMEM167A,
UBA5, RNPC3, CLSPN, DDX59, BUB1B, ZPR1, KRTAP9-2, KRTAP5-7, RRP1, NRBP1, TFPI, OLFML1, SLBP, GOSR1, RNMT, ZBTB11, SKA3, AATF, C12orf42, TBCB, NUCB2, CINP, AP3S1, C22orf46P, RPL7L1,
HIGD1A, HMMR, FDX2, DPY19L1, BNIP3, RBBP5, GOSR2, NUP98, ANLN, SEH1L, NRDE2, PAK1IP1, MASTL, PCBP2, NOC2L, SMARCA5, CFAP47, RNF212B, ZDHHC18, INCENP, PSMD8, PRR11, DDX46, BLTP3B, SNX6,
CELSR2, DIPK1A, CCDC9, GPS1, RLIM, EFNB2, DNTTIP2, DDX42, GTPBP10, PRKRIP1, SF3B1, UBR4, MGAT4D, PPP2R5C, KLF10, ZNF674, ABCA5, AFG2A, HAPSTR1, DMAP1, TFIP11, SHLD1, RCBTB2, EIF1AY, DROSHA,
VGLL3, PTP4A1, ABHD17A, MIXL1, MIX23, ACTL6A, AP2M1, EFHD2, FAM228A, ZNRD2, DDX50, GON4L, MIS18BP1, SLC19A2, IER3IP1, ABCF1, ZNF559, TYMS, ACAP2, MAD2L1BP, STRAP, TP63, PHGR1, BMS1, TXNDC16,
TBCC, SPEF2, RMI1, DDX21, UTP25, RAB6B, NCEH1, ATP6V1E1, KRTAP4-2, XKR3, ZNF431, TRAPPC5, BACC1, RAB6A, MRPL42, ZCRB1, BARD1, LIMS3, PDPK1, SUCLA2, H3C15, JAG1, NUP42, DTYMK, INTS1,
PA2G4, BCAS2, PIGY, ANKMY2, CHD8, CDK6, LAS1L, TMEM230, FAM32A, EGR2, USP12, ORC5, PRPF39, NPFFR2, IARS1, PIK3R3, LMO7DN, NUP107, MGAT4A, WNK1, ABCB5, CSTF1, COPG1, GTF3C4, IFNA4,
POGLUT2, TIPARP, KIF2A, CPSF4, KRTAP12-4, TMSB4Y
